chloramphenicol-5466
Homo sapiens, Enrichr library Old CMAP

Set type: genes differentially expressed after treatment with a drug or compound
Resource: http://www.broadinstitute.org/cmap/

Up-regulated or higher (100):
- UNC119 (unc-119 lipid binding chaperone)
- RGS14 (regulator of G protein signaling 14)
- WDR76 (WD repeat domain 76)
- SNAP23 (synaptosome associated protein 23)
- POU4F1 (POU class 4 homeobox 1)
- ALDH3B1 (aldehyde dehydrogenase 3 family member B1)
- HEYL (hes related family bHLH transcription factor with YRPW motif like)
- ZNF614 (zinc finger protein 614)
- OLFM1 (olfactomedin 1)
- IL1B (interleukin 1 beta)
- PLCL2 (phospholipase C like 2)
- ALDH1L1 (aldehyde dehydrogenase 1 family member L1)
- IFI6 (interferon alpha inducible protein 6)
- RTEL1 (regulator of telomere elongation helicase 1)
- SLC12A4 (solute carrier family 12 member 4)
- SHFL (shiftless antiviral inhibitor of ribosomal frameshifting)
- RPGRIP1L (RPGRIP1 like)
- EPOR (erythropoietin receptor)
- TMEM63A (transmembrane protein 63A)
- GAS7 (growth arrest specific 7)
- TUBGCP3 (tubulin gamma complex component 3)
- MTA1 (metastasis associated 1)
- CYP2C9 (cytochrome P450 family 2 subfamily C member 9)
- LOC399491
- FGF4 (fibroblast growth factor 4)
- PPP1R9A (protein phosphatase 1 regulatory subunit 9A)
- MAP2K7 (mitogen-activated protein kinase kinase 7)
- SMCP (sperm mitochondria associated cysteine rich protein)
- LIG4 (DNA ligase 4)
- DNAI7 (dynein axonemal intermediate chain 7)
- HLA-DQA1 (major histocompatibility complex, class II, DQ alpha 1)
- TPK1 (thiamin pyrophosphokinase 1)
- MST1 (macrophage stimulating 1)
- MAN1A2 (mannosidase alpha class 1A member 2)
- ARHGEF38 (Rho guanine nucleotide exchange factor 38)
- GSTP1 (glutathione S-transferase pi 1)
- LAMC2 (laminin subunit gamma 2)
- PGR (progesterone receptor)
- MARK4 (microtubule affinity regulating kinase 4)
- LMO2 (LIM domain only 2)
- SLC22A7 (solute carrier family 22 member 7)
- AVPR1B (arginine vasopressin receptor 1B)
- RRN3P1 (RRN3 pseudogene 1)
- HLA-G (major histocompatibility complex, class I, G)
- ADAM19 (ADAM metallopeptidase domain 19)
- CAMK2B (calcium/calmodulin dependent protein kinase II beta)
- SIGLEC8 (sialic acid binding Ig like lectin 8)
- CFHR4 (complement factor H related 4)
- PRR4 (proline rich 4)
- MRAS (muscle RAS oncogene homolog)
- GNG7 (G protein subunit gamma 7)
- CDK13 (cyclin dependent kinase 13)
- ABCA7 (ATP binding cassette subfamily A member 7)
- ZMIZ2 (zinc finger MIZ-type containing 2)
- BAIAP3 (BAI1 associated protein 3)
- PTPRS (protein tyrosine phosphatase receptor type S)
- CAMK4 (calcium/calmodulin dependent protein kinase IV)
- IKBKB (inhibitor of nuclear factor kappa B kinase subunit beta)
- BTD (biotinidase)
- APLP1 (amyloid beta precursor like protein 1)
- EFNB3 (ephrin B3)
- ABCA12 (ATP binding cassette subfamily A member 12)
- CASD1 (CAS1 domain sialic acid O acetyltransferase 1)
- PMS2P11 (PMS1 homolog 2, mismatch repair system component pseudogene 11)
- GZMK (granzyme K)
- FBLN1 (fibulin 1)
- FPR1 (formyl peptide receptor 1)
- IFIT1 (interferon induced protein with tetratricopeptide repeats 1)
- CEACAM3 (CEA cell adhesion molecule 3)
- KLF6 (KLF transcription factor 6)
- OSBPL2 (oxysterol binding protein like 2)
- NUDCD3 (NudC domain containing 3)
- CEP162 (centrosomal protein 162)
- LOX (lysyl oxidase)
- EPS8L3 (EPS8 signaling adaptor L3)
- LOC339290
- AK2 (adenylate kinase 2)
- CA5B (carbonic anhydrase 5B)
- SLC2A9 (solute carrier family 2 member 9)
- PVR (PVR cell adhesion molecule)
- BIRC7 (baculoviral IAP repeat containing 7)
- CELF2 (CUGBP Elav-like family member 2)
- ADAM22 (ADAM metallopeptidase domain 22)
- WFDC2 (WAP four-disulfide core domain 2)
- RFX2 (regulatory factor X2)
- TTC38 (tetratricopeptide repeat domain 38)
- HMGN5 (high mobility group nucleosome binding domain 5)
- MYL11 (myosin light chain 11)
- CYLD (CYLD lysine 63 deubiquitinase)
- DNMT3A (DNA methyltransferase 3 alpha)
- ZNF318 (zinc finger protein 318)
- ITPR3 (inositol 1,4,5-trisphosphate receptor type 3)
- GRK5 (G protein-coupled receptor kinase 5)
- PLD2 (phospholipase D2)
- C1orf21 (chromosome 1 open reading frame 21)
- SLC16A3 (solute carrier family 16 member 3)
- OGG1 (8-oxoguanine DNA glycosylase)
- CR1 (complement C3b/C4b receptor 1 (Knops blood group))
- POFUT1 (protein O-fucosyltransferase 1)
- PRELID3A (PRELI domain containing 3A)

Down-regulated or lower (100):
STEEP1, TRAF2, DOCK1, ZC3H3, HELZ, KLF2, MRM1, H2AC14, EPB41L5, OGFRL1, ANO10, STK16, GLCE, ITGA3, INO80D, ZNF639, ARID3B, PIK3R2, FCHSD2, GLOD4, USB1, GJA1, SPINK5, GADD45G, ADAP2,
ALDH4A1, ICE2, TOLLIP, SOX13, RP2, IRF7, ANKEF1, SLC25A23, PPP4R3B, CDK9, DHRS11, SLC9A2, KATNBL1, CDC42BPB, CRYBG3, JMJD4, AXIN1, SPACA9, SCPEP1, DHRS3, GPRC5C, MYO1F, MUC3A, MOGS, IL17RA,
ATP7B, TCTN2, SUSD6, NPFFR1, NECTIN2, MFSD11, MED15, BPGM, CWF19L1, LOC100288387, H1-3, MAP3K6, GMEB1, KIZ, VGF, MUL1, PC, OLFML3, SMUG1, GABRB2, TGFB1I1, SULT1E1, LZTS3, INF2, IMPDH1,
ASPHD1, SETMAR, NME6, ZNF747, LYRM9, ADGRG2, PLEKHO2, TCTA, OR7E47P, KREMEN2, GPR19, NOCT, SEMA4D, TMEM53, CBX4, MBTD1, B3GNT4, CPAP, SLC26A2, KIAA0513, SPINK4, ALDOC, ZNF350, USP20, CFD
